Gene set: Down-regulated Genes In Cerebellum Of 6 Wk ATXN2Q127 Mice E-MTAB-6293
Species: Mus musculus
Database: Enrichr library HDSigDB Mouse 2021
Study: E-MTAB-6293
Set type: gene signatures collected for Huntington's disease research
Resource: https://www.hdinhd.org/

Genes (341):
A1cf, Abhd15, Abi3bp, Acvr1, Acvr1c, Adam23, Adamts3, Aff1, Ago2, Aldoc, Ank1, Ankrd33b, Anks1b, Arap1, Arfgef1, Arhgap20, Arhgap26, Arhgap31, Arhgap32, Arhgap5, Arhgef33, Arid1a, Asb4, Astn2, Atl2,
Atp1a3, Atp2a2, Atp2a3, Atp2b2, B3gnt5, B4galnt3, Bahcc1, Bcar1, Bean1, Bsn, Cabp7, Cacna1a, Cacna1g, Cacna2d2, Cacnb2, Cacng2, Calb1, Camta2, Casq2, Cbl, Cd47, Celf2, Celsr2, Cep126, Cep72,
Cep76, Cerk, Chrdl1, Chst8, Clip3, Clmn, Clstn2, Cmya5, Cntn3, Col18a1, Col5a1, Colq, Corin, Coro2b, Cox6b2, Cpeb1, Cpsf4l, Csdc2, Cttnbp2, Cyth3, Dach1, Dagla, Dap, Dgkh, Dgkz,
Disc1, Dlg2, Dlgap4, Dner, Doc2b, Dock4, Dpp10, Dpy19l3, Dvl3, Ebf2, Eif1, Eif4ebp2, Epor, Espn, Etv5, Faap100, Fam107b, Fam117a, Fam174b, Fam222a, Fam78b, Far2, Fbln7, Fbxl17, Fbxl22,
Fem1c, Fer1l5, Fgd3, Fgf11, Fgf7, Fmnl1, Foxk1, Foxp4, Frmpd3, Fstl4, Fut9, Gabbr1, Gabbr2, Gabra2, Gal3st3, Garnl3, Gchfr, Gdf11, Gfod1, Gldc, Gnao1, Gng13, Gp1bb, Gpc6, Gpr171,
Gpr63, Gpr82, Gria3, Grid2, Grid2ip, Grik1, Hdc, Hipk2, Hnrnpa3, Homer3, Hpcal1, Hspa12a, Htr1b, Hunk, Icmt, Id2, Igfbp5, Impg2, Inpp4a, Inpp5a, Insyn1, Ipo5, Ireb2, Irf2bpl, Itgav,
Itgb6, Itpka, Itpr1, Kcna6, Kcnab1, Kcnc1, Kcnc3, Kcnd3, Kcnma1, Kcnmb4, Kcnv2, Kctd12, Kctd9, Klhl29, Ksr2, Large1, Lgr5, Lgr6, Lhpp, Lhx1, Lhx5, Lingo4, Liph, Lonrf1, Lrp1,
Lrp8, Lrrn2, Map1a, Mast1, Mast4, Mdfi, Megf10, Mfhas1, Mlph, Mmp20, Mprip, Mtss1, Mtss2, Mttp, Mybpc1, Myo10, Naa15, Naf1, Nav1, Nectin1, Nek2, Nell1, Nexn, Nhsl2, Nlgn2,
Nog, Nomo1, Nos1, Nos1ap, Notum, Nova2, Npr1, Nptx1, Nptxr, Nr4a2, Nr4a3, Nwd2, Opn3, Ostn, Otoa, Pcbp2, Pcdh1, Pcdhac1, Pcdhac2, Pcp2, Pcp4, Pcsk6, Pde5a, Pde9a, Peg10,
Pitpnm3, Plcb3, Plekhd1, Plpp6, Plxdc1, Pogk, Polr2a, Pom121, Ppp1r16b, Ppp1r17, Ppp1r1b, Ppp4r4, Prkcg, Prkg1, Prmt8, Prrc2b, Prrt4, Psd2, Ptch1, Ptchd4, Ptprm, Ptprr, Ptprz1, Rab3d, Raph1,
Rgs8, Rhobtb2, Ripor1, Ripor2, Rmdn3, Rnf152, Rnf19b, Rora, Samd8, Sbk1, Scn4b, Sema7a, Septin11, Sestd1, Sez6l, Sfrp2, Sh2d4b, Shank1, Shank2, Shc4, Shisa6, Shmt1, Skor2, Slc12a5, Slc1a6,
Slc20a1, Slc32a1, Slc36a1, Slc38a8, Slc5a1, Slc6a17, Sorl1, Sox3, Sox9, Spag5, Spata46, Spns2, Spry3, Spry4, Sptbn2, Sptssb, Srgap1, Srl, St8sia1, Stac, Stk17b, Strip2, Sv2c, Svep1, Svil,
Syt7, Tbc1d15, Th, Tlcd3b, Tlnrd1, Tmem102, Tmem200b, Tmem94, Tmtc1, Tnc, Trabd2b, Trib1, Trim62, Trim67, Trim9, Trpc3, Tspan11, Ttll5, Tuba8, Ubash3b, Ubqln2, Ulk1, Uso1, Uts2b, Vamp2,
Wasf1, Wasl, Whrn, Wiz, Wnk2, Wnt3, Xk, Xylt1, Ywhah, Zbtb33, Zbtb34, Zdhhc14, Zfand4, Zfpm1, Zmat3, Zmiz1
